Organism: Homo sapiens
Source: Enrichr library LINCS L1000 Chem Pert
Set type: genes differentially expressed after treatment with a drug or compound
Resource: https://clue.io/

Up-regulated or higher (102):
BTG3, PAX4, OR2B2, C2CD5, FZD7, BEX4, C2CD2L, JPT2, EPB41L3, LHCGR, ASRGL1, ACSF2, CDH3, CUL4B, CRKL, ARID4B, POLR1C, PWP1, FBXL12, AASS, FZD1, CST8, AGO2, CERS4, PLCE1,
HERC6, CDK4, CDK10, CNPY2, AKR1C3, RAP1GAP, CPD, ATP2C1, FAM184A, BOP1, FAM120A, CEP83, GTF2H2B, ATP2B1, APOE, PHKB, CCDC59, COPS7A, LOXL3, DCAF10, RHOV, EZH2, CD244, FZD3, CRY2,
RAC2, ADCY2, CHRNG, PTK2B, CTBP1, CCL25, ARHGAP28, CAMK1D, SORBS3, INPP5D, CHRNA3, BATF, ECEL1, ARID5B, CDADC1, PAPOLB, HIC2, CLDN7, DSG2, FDFT1, ACTG1, FGFR4, FOXI1, CCR9, FBXL6,
CEP76, ZNF839, C5, DHRS7, CEP135, FOXF1, ARHGEF3, COL1A1, G3BP1, RAB3GAP2, BAP1, ATP11A, EMC7, CFAP68, EP400, B4GALT4, ERAP1, SYK, PPIL2, EIF4E, BCL9, CCDC40, PRAF2, ART1, ATXN10,
RASGRF1, EDEM3

Down-regulated or lower (66):
ISYNA1, AMELY, PVALB, ARL6IP4, AFM, IL16, NRIP2, GRB10, CRB1, PTPRC, EED, ZNHIT2, ATP2A3, B3GALT1, AHNAK, TGM2, IQCH, ABCD3, MPP3, RPAIN, NRIP3, TXNRD1, SYNRG, CES1, PPID,
PPP2R5D, DMAC2, LOC100507009, HSPH1, ATP8B4, IER3IP1, PPIB, GABBR1, GNAS, KRT31, IGHM, BICD2, APRT, ZFAND5, MELK, ABHD2, PVR, ZNF783, CTRB2, ADCK2, PTPN13, SMYD3, APBB2, CTNND1, ATXN7L1,
CD86, CCHCR1, VIPAS39, AURKA, STAP2, LCK, CCND2, FPGS, MACF1, LMX1B, CAPZA2, NR2E3, DKFZP434A062, CREBBP, ARID4A, IKBKE

Set: CPC005 HCC515 6H-rhodomyrtoxin b-10.0
